# AA-52-JS03_1uM

Organism: Homo sapiens
Source: Harmonizome dataset NIBR DRUG-seq U2OS MoA Box Gene Expression Profiles
Set type: drug perturbation
Association: gene-drug perturbation associations by differential expression of gene following drug perturbation
Measurement: gene expression by RNA-seq

Dose=1uM, Combretastatin A4, Microtubule Polymerization Inhibitors targeting TUBA4A, TUBB2A, TUBA1A, TUBA1B, TUBB3, TUBB4A, TUBB4B, TUBB1, TUBB6, TUBA1C, TUBA3E, TUBA3D, TUBB8, TUBB2B, TUBA3C, TUBG1, TUBG2, TUBD1, TUBA8 (Novartis, 5351344)

Increased expression (710):
TAGLN, KRT17, MT2A, ATP6V0B, CDC20, SDC4, CSRP1, UPP1, PLAUR, TIMP1, HRNR, PDLIM4, TM4SF1, KRT34, RANGAP1, SMAGP, IL11, EIF6, KRTAP2-3, COTL1, HMGA1, MAPKAPK2, HSPA8, LINC02762, PHLDA2,
IRAK1, PFN1, MAP2K3, TGM2, PLEC, PPIF, WDR1, CCL3, SSR3, PCSK7, FOXD1, RHOC, MRPS34, IPO4, CLIC1, SPNS1, EFHD2, PPY, IL24, TIMM13, KRT18, SLC52A2, ZYX, SNRPB, CTTN,
INSL4, ZNF593, CSNK1E, MYDGF, BOP1, SPHK1, OSBP2, AUP1, ZNF598, TOMM40, PSMD2, RPS19BP1, ADRM1, DVL1, NOP16, CIB1, YIF1A, MAP7D1, PES1, PFDN2, MTCH1, RRP9, TSPO, KIFC3, RHOF,
ATAD3B, ARPC4-TTLL3, RUVBL2, AMPD2, ARFGAP1, MAPKAPK3, EXTL3, SLC3A2, PYCR1, SEMA7A, WDR46, MRPL12, RNF145, NUDC, PPM1F, DHX37, MYL9, SLC35F6, TPM2, PSMD3, HMOX2, TOMM34, ATG101, ARC, SYTL3,
PIM3, MFSD2B, CLMB, FGF1, IL18, UBALD2, VGF, SRMS, RPL37A, MT1E, CLTB, ETV4, FOSL1, QSOX1, MYL2, CDC34, SLC39A13, IMP4, IFRD2, FARSA, PLAU, ITPA, CCNI, LAMTOR1, EIF5AL1,
ARPC1B, CAVIN1, ASL, GALE, HGS, KISS1, TRIB3, TMEM147, NOC2L, ATP5F1D, CHPF, PLOD3, SH2D5, PIEZO1, EMILIN2, GPR3, PPP1R18, IMPDH1, MED10, DUSP12, PLIN3, TPD52L2, CD81, LTBR, CMTM3,
SLC25A37, EPHA2, PHC2, PPP1R15A, HPCAL1, SEC61A1, MLF2, MGLL, MRPL4, DUSP7, C11orf24, LRRC59, ALG3, SLC1A5, BCL2L12, GUK1, EVA1A, SGTA, PSMD8, UBTD1, TMEM109, MAFF, ZNRD2, CLPP, EEF1AKMT4,
TAGLN2, EIF3G, FASTKD4, MEAK7, HBEGF, EXOSC4, ACTN4, RELB, RRP12, ATOX1, AEN, HSD17B10, TSSC4, YRDC, FSTL3, PPIB, MT1H, RSL1D1, RAPGEF1, RPS15, CIAO2B, RRP7A, SCAMP3, ARF1, LMNA,
MICALL1, NPDC1, TMEM115, NOC4L, CD44, HSP90AB1, TNFRSF12A, UBB, AVPI1, TRAP1, HSPBP1, LSM7, ITGA5, SIRPA, ARID5A, TMBIM1, GLIPR1, RND3, KCNG1, TMBIM6, ACTG2, SURF4, ADGRE5, PTPRF, UBE2S,
SLC19A1, TRPM2, RRP1B, POLR2C, GRINA, USP36, DCTD, SELENOM, NLRP3, FXYD5, CD63, RAP1GAP2, DCTPP1, UBE2L3, B4GALT2, KLF16, NLE1, EIF3C, ESRRA, SNRPD2, TMEM158, OCIAD2, RAC2, WDR74, SYNGR2,
RNF126, PI4KB, FBXW5, TMED3, RHOG, CNN1, TXNL4A, TPRA1, CD59, SLAMF9, SH3GL1, SLC7A5, SMTN, GADD45GIP1, FOSB, SCYL1, EIF4EBP1, HMCES, LRRC8A, GPR176, CCNB1, SSNA1, PXDN, ZNFX1, PTPRN,
AIFM2, TANK, USB1, TAPBP, CDC42EP1, SZRD1, RELT, PRMT1, PRELID1, SCO2, TIMM50, GPSM1, CLUH, TAC4, BYSL, NCLN, UCK2, PPAN-P2RY11, AGPAT2, TEX261, RNASEK, ATAD3A, MOGAT1, FGFR1, CENPB,
SNU13, PHB2, TBL3, LY6K, CANT1, HM13, MRPS25, FASN, TRABD, AP1M1, ENTPD6, COMMD5, TNIP1, MAP4, RP9, JMJD6, ARHGAP1, DAPK3, SNX8, TNIP2, PSMB3, PRR11, SLC66A2, SLC38A12, POTEF,
CPTP, MT1X, PLK1, DCBLD2, E2F4, FBLIM1, BAG6, GAS2L1, YDJC, ATG4B, INF2, PRPF19, CD151, CLPTM1, EMP3, NELFB, POLR3D, B4GALT3, ITGA3, ACTG1, ALPL, CCDC137, SLC25A6, IMPDH2, ASB1,
CTDP1, P4HB, TRAF4, GRWD1, CSNK1D, TRAPPC3, CSRNP1, MRPS2, DNAJC5, POLR3H, MCRIP1, GRAMD1B, BAK1, DGKD, FLNB, MYO9B, C8orf33, DDX41, DDX49, CORO2B, GSTP1, URM1, SLC75A1, ESM1, SHISA5,
CCL3L1, PPP1R14B, MRPL52, PPP1R16A, PMPCA, DUS1L, EMC6, SH3BGRL3, SPOCD1, CALB2, YKT6, KIF1C, GGA1, COPE, ITGB5, CORO1C, CORO7-PAM16, ANKRD13B, LAMA1, RPUSD1, EIF4G1, RPL29, CLK3, UBE2M, TGFB1I1,
EIF2B5, CD274, KIF2C, RPLP2, SNAPC2, AAK1, IDH3G, MVD, RPP21, AP2S1, TMEM127, FLNC, LY6E, TTLL12, ARHGAP22, HSPG2, SLCO4A1, NHP2, XPO6, CD320, MFSD12, CAPN15, NXF1, CALM3, BCAP31,
BCAT2, FKBP2, SSR4, TOX4, STX3, NR4A3, TLNRD1, SCG5, ACD, PSMD13, DNMBP, NOSIP, ANTXR2, IL32, PI4K2A, NDUFS7, GDI1, GNG5, HDGF, CDH4, TRAF7, PRPF31, IRGM, DHX30, ARFRP1,
NTMT1, PQBP1, TNFAIP1, S100A6, MAF1, TSEN54, ISG20, RIPOR1, DIAPH1, E4F1, SAA2, PTDSS1, RFNG, LONP1, CREB5, CAMK2N1, TMEM132A, SLC12A9, NFKBIE, KLHL21, MTMR14, KRT81, CYB5R3, TBCB, MRPL41,
GIT1, LSM10, CTU1, RAB35, STK11, MPG, NECTIN2, GRK6, GTF3C5, ILK, AHSA1, ERRFI1, AIMP2, DLGAP3, CENPT, WWC1, PTRH2, INTS1, TROAP, CARD19, ASGR1, CSK, EDC4, RPS27, PEA15,
THAP4, POLR1D, DPH2, CCL4, SOWAHC, DLGAP4, KDELR2, ARMC6, WDR13, ACOT7, ERCC1, RAB1B, OSMR, MPST, RNF26, ACOD1, DDRGK1, PUS1, ZNF316, TIMM44, DDX56, LDLRAD3, MCL1, NME1, MED15,
STX1A, PRRX2, MICAL2, DUSP2, DUSP3, TRMT61A, TOM1, VASP, CUEDC2, PTPN1, GFPT2, ANKRD13D, PLEKHB2, LPCAT1, DNLZ, FAU, CLSTN1, MRPL30, CTNNBL1, FAM174C, SDHAF1, TSC22D4, STOML2, OLIG2, KRT15,
KLC3, NDEL1, RPL18A, RABEPK, METTL26, RAD23A, TMEM205, PRR13, PELP1, NOL6, PPP6R1, SEPTIN9, PLOD1, PIMREG, LZTR1, GEMIN7, HSPB8, VDAC2, EHBP1L1, PSMG3, ARL2, RPL35, NEDD4L, ZNF444, LIMK2,
GIPC1, SLC25A21, MYL12A, TBC1D9B, RFTN1, LAMB3, RNASEH1, MRPS26, NAT9, SPATA20, MBOAT7, TWNK, TADA3, TACC1, SLC25A19, SUN2, MICOS13, TOX3, ERCC2, IDH3B, NOTCH2NLC, GPAT4, RUSC2, RAB11FIP3, PRMT2,
MIIP, AGO2, GPN2, ANKRD11, NUP93, TKT, GATAD2A, RBM42, HMG20B, TNPO2, SACK1G, TMEM201, TIMCC, TMEM214, ELOF1, SLC6A8, AURKAIP1, HYAL2, TOLLIP, VPS28, GDPD5, ABCA3, ARHGDIA, PROSER2, RPL37,
MAP1LC3B2, MELTF, IL27RA, THBS1, MAZ, EIF3B, TGFB1, MAD2L2, PRR5, F12, PCBP4, KATNB1, HLA-E, LETM2, KLF6, STARD3, FKBP4, BUD31, SLC35C1, FUS, NEK6, PLEKHJ1, TRAPPC4, CTNNB1, GOLGA2,
SLC35A4, ORMDL3, MGAT5, AATF, SLC5A6, ITPRIP, DEFB103B, BRD2, SIGMAR1, TEAD4, INTS11, PLEKHM2, PNPO, IER3, TOR4A, LRWD1, NF2, RUVBL1, HADHA, ZNHIT1, MUL1, TIMM17B, RCN3, FGF5, VPS4A,
AREG, RACK1, GSTO1, TMEM154, DGKI, CCAR2, PRCD, SERINC3, LCLAT1, BAIAP2, TMEM200A, HLA-B, NDUFV1, CCNB2, AKT1, IKBKG, CUEDC1, CYSTM1, DCXR, SEC61G, OTUB1, NDUFB10, NFKB2, TMEM150A, BSG,
POP7, DCLK1, CORO1B, RNF181, CDC42EP2, SP140, PCID2, DMWD, COMMD7, TOMM22

Decreased expression (834):
TUBB, DHRS2, BMP4, CLPTM1L, EDN2, PCLAF, TMSB4X, TPM1, MCM6, RRM2, CXCL14, TMEM37, AKIP1, LOXL4, PLCXD1, MAGED1, GADD45B, TYMS, KREMEN2, GINS2, MCM3, ACKR3, CAV1, TUBB4B, LOC102724023,
HAPLN1, PCLO, LMCD1, CPA4, RIMS3, RHOBTB3, TUBB2B, TOP2A, BEX3, ARHGEF40, CYB5A, TUBA3C, PDLIM1, RBM5, HSD17B4, TPT1, SMIM29, STMN1, ARL4C, HSPA1A, NXN, VMP1, MCM5, WDR76, UCP2,
HADH, CRIP2, BEST1, NREP, DUT, ANXA8L1, MAB21L4, HBP1, KANK2, TRIR, GSTM4, TUBA1A, BNIP3L, COL16A1, ALOX5, PLK2, CDC42EP3, CDK4, EEF1A1, MCM7, SOX4, FOXS1, NDN, MUSK, F2R,
TMEM106C, NEURL1B, RMI2, YWHAQ, FZD2, GABARAP, PIDD1, PRAME, PTMA, HIBADH, ARL6IP1, ALDH3B1, TUBA1B, IMPA2, PRAG1, ANXA10, RPS8, KMT2E, NAP1L1, S100A10, KLK6, AKR7A2, RPS3A, CDC6, HMGB2,
TNS3, MN1, KCNJ3, OSBPL10, DHFR, CBX5, IER5, DDB2, WNT11, HRCT1, ARL4D, ERG28, LAMA5, ZWINT, HMGN2, CALM2, CDKN1C, FBXO5, DDX17, SSBP2, ERBIN, TMSB15B, RPS27L, RPS4X, AMIGO2,
OGA, OLFML3, C1orf198, PLAC8, C1QTNF12, UGP2, DDIT4, PALLD, LRRC37B, DPYSL2, TUBA4A, RPL5, INKA2, IDH1, FTH1, MXD3, SDC2, CARHSP1, GNAS, PXMP2, HNRNPD, CENPM, RAB11FIP4, MAF, CNPY4,
MINDY4, HMGN3, RPS6, RPS20, PER3, ATAD2, UNG, TSC22D1, TRIM16, HNRNPDL, SLC12A7, AJUBA, HMX2, PRCP, ENOSF1, LRRN1, NOTCH3, SMYD2, FAM111A, WNT6, NMT2, EID1, ZXDB, TMEM45A, CHAMP1,
TPGS2, PMEPA1, ALDH3A2, PYGO2, DEPP1, TCEAL2, TMEM200C, CCNG1, CDKN2C, CIRBP, KCNMB4, SNAPC1, PFN2, GINS4, AMPH, MYH10, PRIM1, PCNA, CKAP5, RPL7, NEDD4, WWC2, MFAP2, FOXO6, CMAS,
UXT, TGM1, XPO1, SERTAD4, MDK, SKA2, NFKBIA, DNAJC1, FEN1, SDR39U1, TMSB15C, C8orf58, NPC2, PAPOLA, MAGEF1, SLC38A2, EID2B, ESCO2, TGFB2, APOBEC3B, CXXC5, PITX2, FHL2, SERPINE1, ACYP1,
SH3BGRL, TCEAL8, TUBA1C, GLS2, DAND5, MELK, VASN, DHX9, PGRMC1, PIK3IP1, HNRNPC, CDC45, RPRD1B, NUAK1, PHTF1, ZNF467, SERPINH1, EPM2AIP1, CDK1, COMMD6, SNRPN, DTL, SGCB, GSN, DSN1,
LACTB, MTHFD2, LRIG1, SLC44A1, DERA, SELENOH, RSBN1L, CYFIP2, MRFAP1, MTA3, PBX1, RBFOX2, HMG20A, IRF2BP2, CROT, TSPAN31, APLP2, MORF4L1, EEF1B2, ZKSCAN2, ZBTB5, DUSP22, MTHFD2L, ID1, ORAI3,
ERV3-1, GNPAT, ISCA2, SEPTIN2, DNAJC9, MIMS2, CBX2, NEFL, FXYD6-FXYD2, XPC, TINF2, CDK2AP1, ARPIN-AP3S2, HEBP1, KRT80, DCP2, EZH2, E2F1, NME3, HPS4, ANP32B, VPS26A, PBRM1, RPL12, CTSL,
MFAP1, MAN1A1, TK1, RNF187, APLP1, EPB41L5, BLOC1S6, TRO, CCDC34, SVIP, FAM20B, NTM, SALL2, SECISBP2, TMEM106B, SLBP, ARL6IP5, PDXK, BMP5, RPL17-C18orf32, SLAIN2, C11orf71, CHMP1B, PLCE1, CA12,
SLTM, SIVA1, SDHA, UBE2L6, ZNF627, CENPH, GATAD2B, ZDHHC2, PARP9, KLHL12, RPL9, MARCKSL1, CPSF2, AK5, FANCG, CALM1, CMPK1, SDHAF3, CNIH1, NUDT11, FDXR, SESN3, RPL11, ZFAND6, TUBB6,
MSL3, TMEM256, ANXA5, PIANP, KRT10, PARD6G, WDHD1, SMARCA2, TUBG1, JPT1, LDLRAD4, MCMBP, GKN1, SHMT1, MAGEC1, RRAGC, CCNL2, STK39, SRSF2, S100A4, KHDRBS1, PRKCA, RARRES2, ZNF404, ZNF608,
TMED10, RPL23A, UBE2V2, ADGRG1, ACAA2, ZMIZ1, EIF4A2, ZC4H2, COL1A1, JUND, UBE2E3, E2F2, TNFSF9, GLO1, RPS12, FBXO22, MCM4, RHOBTB1, MATR3, EXOG, DNMT1, PSAT1, SYNGAP1, RRM2B, CNOT6,
ARHGAP11A, TOR3A, CLTCL1, RPE, SEC23A, COMMD3, TMEM50B, TUBB4A, PGM1, TEF, UEVLD, SCD, GPX1, STARD4, LDHD, HCFC1R1, FYCO1, ST6GALNAC5, PAPSS1, NFIB, RPS13, KCNH2, APEX1, COX5A, POLD3,
ACOT13, RPL10A, LYPD1, EIF2AK2, HOXD11, ING4, RBL1, HAUS1, MCC, TUBD1, RPS27A, APTX, ZNF586, TARDBP, PTCH1, EPB41L4B, GPC4, TMEM59, RPL6, GNAI1, METAP1, EPHX2, EXOC5, SVBP, DONSON,
EID2, CD70, YWHAH, MLF1, WEE1, NDUFS1, RAB7B, SCPEP1, COA5, PPA1, GRIPAP1, BRK1, ADD3, C4orf46, CNN3, GLYAT, CTSV, PRKRA, ZNF664, NEK7, ORC3, CSDE1, INPP5D, NIPBL, MED4,
CSTF1, NIN, CNBD2, USP1, CHAF1B, KIF20B, CAMK4, LANCL1, KTN1, SRP14, SCX, ASH2L, ZNRF2, COX7A2L, MMD, YY1, PARP2, NMRK1, GPNMB, SREBF1, TRIAP1, TRIM45, BHLHE40, XIAP, PGK1,
MCM8, ARFGAP3, NIPSNAP2, RGMA, KLHL5, TNNI3, PRIMPOL, RBM4, ORC6, RAP2B, NCAPD3, PSORS1C1, KCNK1, PAICS, ZNF580, CCNG2, ZNF45, ST13, RFC5, C5orf24, IDI1, TMEM255A, KLHDC2, HDAC2, PKD1L2,
RAB11FIP1, DBR1, TRIP10, EBPL, RGS9BP, MRGBP, ATPAF1, ARRDC3, SHROOM3, ZMYM3, NBEAL1, RSRP1, NUDT10, ACTL6A, PNMA1, RBBP7, MED13L, HOXB7, RPS23, EXO1, TUT4, POLA2, RXRA, ZBTB44, TRRAP,
ATP1B1, SPARC, SHOC1, ELF2, TMEM14A, RBM23, ATP5MG, AOPEP, RIDA, GTPBP3, PITPNB, HR, DHRS1, ATP5PF, MAGEA8, CD9, CTSC, NUSAP1, GINS1, ARHGEF17, MAP1B, VAMP1, WWC3, JPH4, SEPTIN3,
STRADA, BCOR, GXYLT2, ANKRD37, ILDR2, PHF3, FGF21, SLC22A5, MRPS16, PEX11B, ARMCX2, ABLIM1, AGGF1, UBXN4, AMZ2, SEC61A2, POLR1A, TMEM79, DCK, CCNE2, UBC, TRIM6-TRIM34, CRELD2, SERF1A, RPA3,
ARLN, CDK14, TFG, ZCRB1, CHML, GCLC, IFT57, SUMO2, SLC25A3, RNF144A, TTC3, C1QTNF2, ARL3, RCOR3, TAF9, EDIL3, CKS1B, NHSL2, IGF1R, CSE1L, VAMP8, AP1M2, ANP32E, SP3, FKBP5,
RTL6, RAVER2, UFC1, KLF11, PCDHB5, TMPO, VKORC1, FOLR2, PGM3, PRDX3, AHNAK2, RTN1, EPDR1, ZNF639, HEXIM1, DSEL, CENPS-CORT, PGRMC2, RBBP6, PYURF, RPL3, TFDP1, TAF7, HIP1, FLVCR1,
PRSS16, PM20D2, PHGDH, MPP7, OTULINL, PLCD1, DNAJC19, PLPP5, APEX2, NXT1, HINT1, STX2, ZNF200, ROGDI, FAM177A1, FOXN3, CKAP4, TRIM4, CNOT1, LAPTM4A, RPL34, MED29, SLF2, GTF3C6, ITGAE,
ARID1A, MTMR11, TMEM107, ADNP, QKI, SIN3A, TCF7L2, CBX8, HDGFL3, HYLS1, MTMR4, SETD9, SERPINB6, SLC25A5, CREB3L1, OSBPL11, DHX40, JAZF1, MPPE1, NBPF1, RUSC1, TCF19, PABPC1L, SELENOW, HMGB1,
TELO2, CDPF1, COG7, RPS16, ALDH9A1, LMNB1, PPIP5K2, PEX13, FST, GLMP, COX6C, RBP1, MRPL33, SUN1, ZNF738, ENHO, DYRK1A, TMEM230, PEBP1, RCAN2, ARL6IP6, COX7C, USP19, SFXN1, ERH,
SAC3D1, SNX18, NDUFS2, SLC1A3, IRS1, FBXO2, OGDHL, ANAPC16, L2HGDH, IDH2, EIF4EBP2, GP6, GCFC2, SMAP1, SPA17, ITPRID2, PRKAG1, ZNF691, SH3BP5, ITGB8, SERPINB1, MAGEA12, CMBL, IL1RAP, HNRNPA2B1,
CBX4, SARAF, PKIB, TMEM98, JUP, NSF, CDKN3, DEK, DSCC1, FAM110D, SRSF1, CACNB3, COX14, C20orf96, NACA, PARP3, KBTBD4, MED13, ISCU, KLHL13, ZNF354C, NDUFAB1, GLI2, CHAC1, EIF3L,
FKBP9, CETN2, BBX, ADGRB2, CEP76, CDKN2D, EZH1, NENF, UBE2J1, ATP5PB, SMAD6, ANKMY2, XPOT, RAD51C, CASP6, TBC1D12, DPYSL3, B2M, SLC30A3, RNF103-CHMP3, SLC25A15, ATAD5, NDUFB1, PPIC, DBN1,
SNAPC5, PTPN14, MPLKIP, FUNDC2, TMEM123, KAT14, NKX2-2, DHRS11, MPC2, HNRNPF, RNF167, ATXN3, MAGED4B, EXT2, KLHL9, WDR33, BRD7, MGST1, EFNA1, NUDCD2, ZFP1, BMPR2, NAA38, ZCCHC24, CDCA3,
SLC6A16, TP53INP1, WBP1, PRDM2, BLM, SFI1, NUP155, ICMT, PLK4

Link: https://pubchem.ncbi.nlm.nih.gov/compound/5351344
